BD-83-QC82_0.01uM
Homo sapiens, Harmonizome dataset NIBR DRUG-seq U2OS MoA Box Gene Expression Profiles

Dose=0.01uM, (S)-Ethyl 2-(1-((S)-2-(acetylthio)-3-methylbutanamido)cyclopentanecarboxamido)-3-(4-methoxyphenyl)propanoate, Angiotensin-I Converting Enzyme (ACE) Inhibitors;Neprilysin (Enkephalinase, Neutral Endopeptidase, NEP) Inhibitors targeting ACE, MME (Novartis, 9826989)

Link: https://pubchem.ncbi.nlm.nih.gov/compound/9826989
Set type: drug perturbation
Association: gene-drug perturbation associations by differential expression of gene following drug perturbation
Measurement: gene expression by RNA-seq

Increased expression (18):
- UBC (ubiquitin C)
- RPS11 (ribosomal protein S11)
- COX5B (cytochrome c oxidase subunit 5B)
- TIMM8B (translocase of inner mitochondrial membrane 8 homolog B)
- FAU (FAU ubiquitin like and ribosomal protein S30 fusion)
- JPT1 (Jupiter microtubule associated homolog 1)
- ATP5MF (ATP synthase membrane subunit f)
- RPS28 (ribosomal protein S28)
- RPL13A (ribosomal protein L13a)
- RPS15 (ribosomal protein S15)
- PSMC3 (proteasome 26S subunit, ATPase 3)
- UQCR11 (ubiquinol-cytochrome c reductase, complex III subunit XI)
- RPS5 (ribosomal protein S5)
- TMSB10 (thymosin beta 10)
- MFAP3 (microfibril associated protein 3)
- RPL19 (ribosomal protein L19)
- LAMTOR4 (late endosomal/lysosomal adaptor, MAPK and MTOR activator 4)
- LSM7 (LSM7 homolog, U6 small nuclear RNA and mRNA degradation associated)

Decreased expression (33):
UQCC1, NSUN2, OGDH, CALCOCO2, CCDC85C, TOR1AIP1, SDHAF3, BRD9, NUDCD3, NRF1, TERF2, ARF6, TYK2, KCNH8, CCNI, COPG1, SEC23A, CENPO, TMEM43, CDYL, HNRNPF, ZFP36L2, IFFO2, HOXA7, CFAP58,
SMN2, IDH2, EIF2AK4, MYCBP2, IPO13, STX18, POTEF, FAM156B
